Organism: Homo sapiens
Source: Harmonizome dataset Tahoe Therapeutics Tahoe 100M Perturbation Atlas
Set type: drug perturbation
Association: gene-drug perturbation associations by differential expression of gene following drug perturbation
Measurement: gene expression by RNA-seq

Increased expression (100):
EPS8 MDM2 FAT1 TXNRD1 ITGA6 SHROOM3 GOLGA4 FOXO1 SLCO1B3 PPFIBP1 PRELID2 GFPT1 TBC1D8 MYOF AKAP13 PDE4D TBL1XR1 MON2 PKP2 FLNB RNF145 PTPRR PCDHB16 GARS1 PPARG
TRIM2 KMT2C CDC42BPA RAD51B MED13L COG5 DSCAM NF1 TCF12 KCNK1 ZFAND3 PTPRK PRSS3 MYO6 PLAC8 PTPRG RTN4 PTEN ETNK1 RFX3 LMO7 PAG1 NOS1AP SLC7A11 SMCHD1
THSD4 COPA LRBA RNF19A ANKRD17 USP3 JMJD1C UBE2H RAP1B SPTBN1 PPP2R2A PTPN12 PDE8A ZFC3H1 UGT1A6 ANKRD11 MGAT5 CDC42SE2 ABHD17C FGD4 BTBD9 ANO6 VPS37B SH3RF1 PTBP3
PIK3C2A ARHGAP29 LARGE1 UBA6 CTNND1 EPB41L2 BIRC6 CDK19 ZNF292 NIPBL SREK1 ZFAND6 FOXP1 PAN3 SBF2 SNX13 MKLN1 LRRC1 EREG EIF4B WWC1 SLC35A3 ARHGAP26 PRAG1 DHX15

Decreased expression (100):
- TPT1 (tumor protein, translationally-controlled 1)
- RPLP1 (ribosomal protein lateral stalk subunit P1)
- GAPDH (glyceraldehyde-3-phosphate dehydrogenase)
- RPS6 (ribosomal protein S6)
- RPS12 (ribosomal protein S12)
- RPS8 (ribosomal protein S8)
- RPS19 (ribosomal protein S19)
- RPL35A (ribosomal protein L35a)
- RPLP2 (ribosomal protein lateral stalk subunit P2)
- RPL37A (ribosomal protein L37a)
- TMSB10 (thymosin beta 10)
- RPL34 (ribosomal protein L34)
- RPL31 (ribosomal protein L31)
- RPS13 (ribosomal protein S13)
- PTMA (prothymosin alpha)
- RPS23 (ribosomal protein S23)
- RPS3 (ribosomal protein S3)
- RPL26 (ribosomal protein L26)
- RPS25 (ribosomal protein S25)
- CD55 (CD55 molecule (Cromer blood group))
- HLA-B (major histocompatibility complex, class I, B)
- RPS27A (ribosomal protein S27a)
- RPLP0 (ribosomal protein lateral stalk subunit P0)
- RPL12 (ribosomal protein L12)
- ACTG1 (actin gamma 1)
- RPS29 (ribosomal protein S29)
- RPS17 (ribosomal protein S17)
- RACK1 (receptor for activated C kinase 1)
- RPL37 (ribosomal protein L37)
- RPL11 (ribosomal protein L11)
- IFI6 (interferon alpha inducible protein 6)
- RPL19 (ribosomal protein L19)
- RPS14 (ribosomal protein S14)
- RPL9 (ribosomal protein L9)
- RPL36 (ribosomal protein L36)
- RPS24 (ribosomal protein S24)
- HSP90AA1 (heat shock protein 90 alpha family class A member 1)
- PKM (pyruvate kinase M1/2)
- RPL23 (ribosomal protein L23)
- RPS11 (ribosomal protein S11)
- RPS16 (ribosomal protein S16)
- RPL28 (ribosomal protein L28)
- RPL38 (ribosomal protein L38)
- RPL7A (ribosomal protein L7a)
- RPS21 (ribosomal protein S21)
- RPL32 (ribosomal protein L32)
- RPS27 (ribosomal protein S27)
- RPL27A (ribosomal protein L27a)
- RPL30 (ribosomal protein L30)
- KRT18 (keratin 18)
- RPL36A (ribosomal protein L36a)
- DNAJA1 (DnaJ heat shock protein family (Hsp40) member A1)
- EIF1 (eukaryotic translation initiation factor 1)
- RPL8 (ribosomal protein L8)
- RPS15 (ribosomal protein S15)
- S100P (S100 calcium binding protein P)
- RPL13A (ribosomal protein L13a)
- RPS5 (ribosomal protein S5)
- POTEF (POTE ankyrin domain family member F)
- RPS10 (ribosomal protein S10)
- CEACAM5 (CEA cell adhesion molecule 5)
- RPL5 (ribosomal protein L5)
- NAP1L1 (nucleosome assembly protein 1 like 1)
- IFI27 (interferon alpha inducible protein 27)
- MT2A (metallothionein 2A)
- RPS20 (ribosomal protein S20)
- CALM1 (calmodulin 1)
- LOC102724023 (glutamine amidotransferase class 1 domain containing 3B)
- RPL15 (ribosomal protein L15)
- FTL (ferritin light chain)
- ISG15 (ISG15 ubiquitin like modifier)
- S100A6 (S100 calcium binding protein A6)
- MYO1E (myosin IE)
- RPL27 (ribosomal protein L27)
- IFITM3 (interferon induced transmembrane protein 3)
- RPL10A (ribosomal protein L10a)
- RPL35 (ribosomal protein L35)
- INTS6 (integrator complex subunit 6)
- RPL7 (ribosomal protein L7)
- ENO1 (enolase 1)
- HLA-A (major histocompatibility complex, class I, A)
- TPI1 (triosephosphate isomerase 1)
- IER3 (immediate early response 3)
- ZC3HAV1 (zinc finger CCCH-type containing, antiviral 1)
- CATSPERB (catsper channel auxiliary subunit beta)
- LRRC23 (leucine rich repeat containing 23)
- S100A11 (S100 calcium binding protein A11)
- RPL17-C18orf32 (RPL17-C18orf32 readthrough)
- NACA (nascent polypeptide associated complex subunit alpha)
- PABPC1 (poly(A) binding protein cytoplasmic 1)
- IL1RAPL1 (interleukin 1 receptor accessory protein like 1)
- CALR (calreticulin)
- S100A10 (S100 calcium binding protein A10)
- SLC25A3 (solute carrier family 25 member 3)
- FRMD5 (FERM domain containing 5)
- LOC112694756 (uncharaterized LOC112694756)
- RABGEF1 (RAB guanine nucleotide exchange factor 1)
- MYH14 (myosin heavy chain 14)
- COX4I1 (cytochrome c oxidase subunit 4I1)
- EGR1 (early growth response 1)

Gene list: Benproperine (phosphate)_LoVo
Benproperine (phosphate) perturbation in LoVo cell line (Tahoe Therapeutics)
